GSE164874 5 V 13 PREDNISOLONE HUMAN
Homo sapiens, Enrichr library RummaGEO DrugPerturbations 2025

Study: GSE164874
Set type: genes differentially expressed after treatment with a drug or compound
Resource: https://rummageo.com/

Up-regulated or higher (570):
ACBD4, ACSF2, ACSS1, ADAMTS14, ADAMTS15, ADAMTS16, ADAMTSL4, ADCY5, ADH1B, ADH1C, ADM, AFAP1L1, AGBL1, AGTR1, AK1, AKAP1, ALDH1A2, ALDH3B1, ALDOC, ALX1, ANK1, ANKRD13A, ANKRD24, ANKRD65, ANTXR2,
APBA2, APLN, ARC, ARHGAP36, ARHGDIG, ARHGEF9, ARID5A, ARK2C, ARL4A, ARL4D, ASIC1, ATCAY, ATF3, ATP1A2, ATP1A4, ATP1B2, ATP5F1C, AVPR1A, B4GALNT4, BCAS1, BCHE, BCL6, BDH1, BDKRB2, BECN2,
BMP7, BNIP3, BOLA3, BPNT1, BZW2, C17orf113, C1orf115, C1orf21, C1QTNF2, C3orf18, C4A, C9orf85, CA3, CA9, CACNG1, CACNG7, CADM2, CADM3, CALHM3, CALHM4, CAMK2A, CAMK2N1, CAND2, CAPN3, CARD16,
CASKIN1, CASQ1, CATSPERD, CAV3, CCDC102B, CCIN, CCNB1IP1, CCND1, CCND3, CCNDBP1, CCT4, CD34, CD36, CD44, CD83, CDC25B, CDC42EP2, CDH23, CDHR1, CDK18, CDK8, CDKN1B, CFL2, CGREF1, CHST2,
CHST3, CITED2, CKM, CKMT2, CLASP1, CLEC3B, CLNS1A, CLTCL1, CNTN3, CNTN5, COCH, COL21A1, COL4A2, COL5A3, COL6A6, COXFA4L2, CPAMD8, CPLX2, CTSH, CUL7, CUTC, CYP26B1, CYP2J2, DCAF4, DCN,
DCUN1D5, DDIT4, DDN, DDR1, DENND2A, DHCR7, DHRS7C, DLL1, DPF3, DPYSL5, DSCAM, DTNA, DTX4, DUSP12, DUSP4, DUSP6, ECI2, EDN3, EEF1A1, EFEMP1, EGF, ELAVL4, ELL3, EMILIN2, EMILIN3,
EMP2, ENO1, ENO2, ENSA, EPB41L3, EPDR1, EPHA2, EPHX2, ERG28, ESRP1, ETFA, ETS2, FABP3, FABP7, FAM110A, FAM110B, FAM117A, FAM162A, FAM162B, FAM219A, FAM78B, FANCE, FAXDC2, FBN3, FDFT1,
FDPS, FGF10, FGF4, FGF6, FGFR3, FKBP1B, FOXA1, FOXD3, FSTL5, GABBR1, GABRR1, GALNT18, GALNTL6, GAP43, GATD3, GBA2, GDF3, GDPD5, GFPT2, GGTA1, GLUL, GNA15, GNAI1, GNAO1, GNAZ,
GNG4, GNPDA1, GPAT3, GPC2, GPM6B, GPNMB, GPR157, GPR26, GPR37, GPRC5C, GPX3, GPX7, GRIA4, GRID1, GRIK5, GSDMB, GSG1, H1-0, HDHD5, HHIP, HIBADH, HIF3A, HLA-A, HOXB13, HOXB9,
HSD17B7, ICAM5, ICOSLG, IDI1, IER5, IFIT1, IFIT1B, IFIT2, IFIT5, IFITM1, IGFBPL1, IGSF1, INA, ING5, INSIG1, IRX6, ISL1, ITIH2, ITPRIPL1, KAZN, KCNJ4, KCNS3, KIAA1191, KIAA1614, KIF17,
KIRREL2, KIT, KLHL13, KLHL40, KLHL41, KY, KYAT3, L1CAM, LAD1, LAMC3, LCNL1, LDB3, LDHA, LETMD1, LGALS3, LGI1, LHFPL6, LHX6, LIMD1, LINGO1, LITAF, LIX1, LMBR1, LMOD3, LONP1,
LOXHD1, LOXL3, LPAR2, LPCAT4, LRRC14B, LRRC26, LRRC3B, LRRC4, LRRN4CL, LSM14B, LTA4H, LY75-CD302, LZTS1, LZTS3, MAF, MAFA, MAFB, MALL, MAMDC2, MAN1C1, MAP3K7CL, MAPT, MARCHF4, MCAM, MDH1,
MICAL2, MMP9, MROH9, MRPL45, MRRF, MSMO1, MSTN, MUSK, MVD, MYBPC1, MYBPC2, MYC, MYCN, MYF5, MYF6, MYH15, MYH8, MYLK2, MYOM2, MYORG, NAAA, NBEAL1, NCALD, NELL1, NEURL1,
NFIL3, NGEF, NKAIN1, NKAIN2, NMRK1, NOAZFP, NPAS1, NPPC, NR2F1, NR6A1, NRN1, NSG1, NSG2, NSMCE2, NUDT16, NUDT8, OLFM1, OPN3, OR2H2, OSBPL1A, OSR1, OVOL1, P2RX2, P2RX3, P2RY1,
P2RY6, P3H2, PAICS, PALMD, PCCA, PCNX4, PCSK6, PCSK9, PDE4B, PDGFB, PDGFD, PDGFRB, PDPK1, PFKFB4, PFKM, PFKP, PGK1, PGM5, PHLDB1, PIGS, PKIB, PKN1, PKP4, PLA2G2A, PLA2G3,
PLA2G4C, PLEKHG3, PLGRKT, PLPPR4, PLXDC1, PNRC1, POPDC3, POU2AF3, POU3F2, POU4F1, PPFIA3, PPM1J, PPP1R14C, PPP1R1A, PPP1R1B, PPP1R27, PPP1R3C, PPP2R2B, PPP2R5B, PRDM8, PREX1, PRKCQ, PRODH, PRPS1L1, PRR32,
PRR5L, PTGDR2, PTGDS, PTGIS, PTGS1, PTN, PVALB, RAB11FIP1, RAB38, RAP1GAP, RARRES1, RASA4, RASA4B, RASGEF1A, RASIP1, RASSF3, RASSF7, RBFOX1, RBPMS, RCC1, REPS1, RET, RGS2, RHBDL3, RHPN2,
RIMS3, RNASET2, RNF144B, RPL15, RPL27, RPL9, RPS6KA2, RTL1, RTN1, RTN4RL2, RUBCNL, S1PR3, SBDS, SBSPON, SDCBP, SDHAF4, SECTM1, SELENOP, SEMA3A, SEMA3E, SEMA4C, SEMA4G, SEMA5B, SEPTIN3, SERPINB12,
SGCG, SH2D6, SHISAL1, SLBP, SLC16A3, SLC22A3, SLC25A25, SLC27A3, SLC29A2, SLC2A1, SLC2A4, SLC4A3, SLC8B1, SLITRK5, SMAP2, SMIM10L2B, SMTNL2, SNAI2, SNAP91, SNED1, SNTA1, SOAT1, SOAT2, SORD, SOX13,
SOX2, SOX8, SOX9, SPATA7, SPOCK2, SREBF2, SRMS, SRPX, ST8SIA2, ST8SIA4, STAC2, STC2, STING1, STK32C, STMN2, STRADB, STXBP1, STXBP6, SULT4A1, SUSD5, SYK, SYT7, SYTL2, TACR3, TAF7,
TAFA4, TBX4, TCEA3, TDO2, TECRL, TEF, TFPI, THRA, TIMP3, TMC6, TMC8, TMEFF2, TMEM116, TMEM117, TMEM120B, TMEM132D, TMEM187, TMEM31, TMEM42, TMEM97, TMT1A, TNFRSF1B, TNN, TNXB, TOX3,
TPCN1, TPD52, TPD52L1, TPRG1, TRIM55, TRIM74, TSEN2, TSPAN14, TSPAN15, TSPAN18, TSPAN5, TSPAN6, TTC7A, TTYH1, TYRP1, UBAC2, UBC, UBE3D, UGP2, UQCC3, UQCC6, UQCRC2, UQCRHL, VAX2, VEGFA,
VEGFD, VGLL2, VIPR2, VSTM2A, VWA5B1, VWDE, WDR59, WDR86, WDSUB1, WIPF3, WNT7B, WSCD1, YBX1, ZBTB7C, ZIC1, ZNF280A, ZNF385D, ZNF395, ZNF556, ZNF705B

Down-regulated or lower (653):
DDX60, MYH3, MYLK3, ABLIM3, GFRA1, RASSF9, P4HA2, ADD1, KCNH5, NFIX, FREM1, SEL1L3, FST, RASSF2, SFRP2, ERC2, CCDC169-SOHLH2, HEY2, SELPLG, NPRL3, KDELR3, SMPDL3A, ACVR1, NRCAM, HOMER2,
GBP2, PIAS2, FMNL3, LEFTY2, APLNR, ZNF385B, PAPPA, CDH15, SULF2, WNT10A, STAC, HEPH, GALNT2, FOXC2, SORCS2, SERTAD4, HOXD3, EPHB2, CDC42EP3, DAPK2, TSC22D1, PGRMC1, GLIPR1, STK36, EGFL6,
ALDH1A1, MERTK, CHRNG, DYNC1I1, CLEC1A, COL11A1, MEST, ACTG2, OSBPL3, KCNK2, SHROOM3, TMEM200A, DNAJA1, GPRC5B, SORBS2, GRB10, PLEKHG5, MYO9B, GJD4, SS18, LRRN1, CD40, PARP9, CHRFAM7A, WNT5A,
WBP1L, SPTBN5, IGF1, CTSK, F3, CCDC80, SFRP1, PECAM1, ADAMTS18, RIMBP2, DENND1B, DOK5, ENOX1, OAS2, KLHL5, F2RL1, SERPINE1, MAB21L2, BMP2, MOXD1, DCUN1D1, HOXD1, MYLK, GREP1, SCRG1,
NGF, XYLT1, NEXMIF, PRR16, MEDAG, TNS3, CXXC5, GREM2, ARMC9, PDGFC, GRIK1, OSBP2, RUNX2, CLMP, LGI2, CCPG1, THBS3, UTS2R, SNCAIP, ZFP92, CAPN6, TBX3, GATA6, KIF1C, CHST6,
KCNJ6, CRMP1, FRMPD1, JAM2, MPZL1, ABCB9, NOL4L, RUNX1, OGN, KIF21B, SERTM1, MSRB3, HID1, NRP1, TLL2, CHST11, MPPED2, ITGA3, LMOD2, PTPRT, ELF4, PDZRN4, MKX, CDC50B, NANOS1,
LOC102724428, RAB31, SH3RF3, SYT10, PALLD, TTC9, SCO1, SIAH3, IL13RA1, WWC3, PHEX, SLC46A3, FZD4, TAF13, PITPNC1, IFI16, PRSS12, F13A1, MFAP5, TNNC1, RPS6KA5, PAX3, THBS2, HTRA1, IL1R1,
NELL2, SLC16A9, ASB2, FBLN5, GABRB2, BARX2, COL23A1, SEC14L3, SMOC2, ADARB1, CHD3, OGFRL1, AOPEP, DYNLT3, ABAT, CTHRC1, ADAM7, MRAS, ASAH1, ERG, PRPF18, SPAG1, ANXA1, ADRA2A, SYNJ2,
GGA2, CNTN6, NOL9, FOXD4L4, THEMIS2, COL1A1, UBTF, HOXC11, PMEPA1, MMP14, PITPNM3, TIMP2, ADAMTS6, SERPINE2, MYOT, ITGA1, HAAO, MFAP4, SLC35E1, ROS1, FOXN4, HMCN1, CTSB, MDFIC, PLS3,
PACSIN1, MECOM, CSRP1, CPXM2, TRPC6, CGNL1, POSTN, KIF26B, LRRC55, UFD1, OGFOD1, ZC3HAV1, EOGT, MYH7, THSD4, SGPL1, C12orf42, SIM2, PTP4A2, TLCD4, GDF6, LRRFIP2, DDAH1, ZBTB20, CASP8,
MID2, FOXP1, OCA2, SLC35B3, KIAA1755, CHD4, CNGA3, CALD1, ZFHX3, MYO1D, ETV6, PDE1C, COL5A1, SAP130, KLHL29, ITGA11, MCTP2, ADGRG6, ADGRG5, TDRD1, PAMR1, LIMK2, GPR176, HTR7, PITPNB,
CYB5R2, TNFRSF19, SYT6, NPY1R, GFAP, SLC12A7, CSRP2, MPZ, ISM1, DHX34, NEFL, PLCL2, KNDC1, ZNF706, PAX1, KCNMA1, BACE2, KRT8, PCBD2, CPM, RHOQ, ERAP2, SERPINB1, ADGRA2, FOXD4L5,
TRIM22, SKIL, TSLIG3A, KRT23, SLTM, INHBA, OAS3, ITM2A, DOC2B, POU3F1, MAOB, SLC6A17, GALNT5, JAK1, BTC, RDH10, HRK, ZNF185, PLEKHG2, PMP22, GJB2, CFB, SPON1, FAM135B, GJA5,
TENT5A, AUTS2, ASPN, GAS2, USP6, SYTL5, ABCC5, ATP8A1, SPRY2, STK38, LIMS1, COL9A3, SLC39A8, RAB29, ILDR2, F2RL2, XIRP1, MCOLN3, CFAP73, LAMP1, FNDC1, BMP4, GLI2, FAM13C, ABLIM2,
SYNPO, COL26A1, KLF10, GREM1, EYA2, GLMN, SHISA9, RASSF4, AMPH, PRSS35, CSRNP2, ANXA3, SYNPO2L, DDX60L, CLUL1, CD96, CRISPLD2, PDLIM3, C1orf198, SEC61A1, NECTIN3, EFHD1, GOLIM4, ZBED3, TRIL,
ITGA2, OAS1, COL1A2, PID1, EVA1C, TINAGL1, PADI2, RAI14, SLCO3A1, PKP2, GABRE, CHST15, NEDD9, LOX, GNAL, SCUBE3, NEFM, SLITRK4, LTBP1, CCN2, DCDC1, PCDHB16, CDH2, DPPA4, DSPP,
SFRP4, UGT2B4, SIRPA, SEMA7A, RGS4, ERRFI1, RAB15, LIPG, PLCE1, TRABD2A, ERLEC1, FIBIN, MMP12, E2F8, AQP3, DEGS1, TBC1D1, FRMD4A, ARHGAP24, ACACB, MRC2, PDGFA, COL8A1, GRK5, CACNA1C,
SSTR1, HSPA5, BICC1, FLVCR2, ITGB5, ASPHD2, GNB3, TPM3, TBC1D8, TENM3, MSN, BOC, WNT9A, NLGN1, RGCC, DGCR8, STARD8, SLC16A4, TMEM244, ADGRG2, GJA1, ADAMTS2, CUX2, RAP1B, DAZL,
MYO5B, CHRNA1, RGS5, CADM1, RHOB, CDH11, SPSB1, TXNDC9, SULF1, DLGAP1, RAB11FIP4, OXCT1, PROM1, ADAM19, F2R, FGF13, P4HA3, FOXL1, KLHL14, GRAMD2B, NUAK1, HTR4, GPRIN3, VAMP7, SSC5D,
CAV2, SHISA6, AKNA, RERG, TWF1, HOXA10, METAP1, ST8SIA6, STEAP3, ADAMTSL2, VPS37B, HIP1R, ERAP1, NFATC1, MYH7B, ATP8A2, SOSTDC1, TRIM14, DPYD, MGP, SGK1, PEAR1, MX1, SHISA3, CAP1,
MFAP2, KCNH8, PPP3CA, LOC102724023, EHD4, SLCO5A1, LTBP3, FN1, HCLS1, TRIM5, ABTB2, NR2E3, SH3KBP1, OSBPL10, ZBTB2, RETREG1, SEPTIN6, LRRC18, BMF, LDLRAD4, XRCC4, OLFML3, STK17B, FGF18, STK31,
CALHM5, ANKFN1, CNKSR3, TRPS1, GDNF, WIF1, SVIP, AOX1, REXO2, COL8A2, NIBAN1, CXCR4, LEF1, ASRGL1, TLCD3A, COPZ2, KCNC3, DSCAML1, FGFRL1, EDIL3, HIVEP3, TOR1AIP2, CSRP3, GMPR, TES,
CDYL2, PPIC, ALAD, SMAD6, PDGFRL, CRCP, FLII, SHANK1, SH3BP5, SUPT6H, MAN1A1, OSBPL6, TTC39B, ERLN, MILR1, RXRG, ARX, SMAD7, SERPINB9, CEMIP, IL1RAP, AMOT, GPX8, CACNA1B, INPP5F,
NNMT, SLC49A3, EMP1, HS3ST3B1, SAMD11, OR7A5, SNTB1, GPC6, IGFBP5, TEX2, CRHR2, CYP27C1, HMGA2, EDA2R, IL17RA, SLC5A12, PRAG1, PTGER2, HLA-DRB1, PLPPR2, TSHZ2, SLC40A1, FOSL2, CHODL, APOH,
FBXO10, BRMS1L, GLDN, MTCL1, ELAVL2, CASS4, TG, CLSTN2, CYP19A1, NPY2R, DNAJB9, HHAT, ANP32E, GALNT10, CD247, TRAF3IP2, PRSS23, TGFB3, RASL11B, GOLM2, EBF1, MYOM3, AFF3, HS6ST2, B4GALT1,
RBMS1, ALPL, MYH9, CKAP4, PCDHB14, TMCC2, FBXO32, MMP19, NDP, MFAP3L, ACTN1, ST6GAL2, ADAMTS17, MN1, MFSD1, EDNRA, SPARC, BDNF, KRT18, HOPX, TEX11, MYH6, CTTN, CPT1A, SH3BP4,
PARVA, COL11A2, GABARAPL1
